tcof1 15522210 neuroblastoma lof mouse gpl339 gds998
Mus musculus, Enrichr library TF-LOF Expression from GEO

Study: GDS998
Set type: genes differentially expressed after knockdown, knockout, mutation or overexpression of the named gene
Resource: http://www.ncbi.nlm.nih.gov/geo/

Up-regulated or higher (231):
A930018P22Rik, AA672641, Aak1, Aard, Abcc2, Abcd4, Abcg8, Acat1, Acot6, Acvr2b, Adk, Agap2, Ahsa1, Ak4, Akr1c20, Akr7a5, Aldh3a1, Anapc5, Anp32a, Ap1s1, Ap4b1, Por, Arln, Aspscr1, Atg4d,
Atg7, Atp5if1, Atp5po, Bag2, Birc3, Bnip3, Btc, C78859, Ca4, Casp6, Cbx5, Ccdc106, Ccdc24, Ccl27b, Cd209b, Cd302, Cdca7l, Cdh6, Cdk1, Ceacam1, Cenpm, Cenpn, Cep41, Chid1, Cks1b,
Cmc2, Cope, Coq9, Coro1a, Cox6c, Cpox, Csf1r, Cstf3, Cyp24a1, D7Ertd183e, Dbh, Ddost, Dmc1, Dnpep, Dpm2, Dusp3, Dusp8, Egln3, Eif4ebp1, Eloc, Emb, Enam, Epha5, Ero1a, Fam111a,
Fam181b, Fibp, Fkbp2, Fxn, Gadd45b, Gadd45g, Galk1, Gdf15, Ggta1, Gm12481, Gpatch2, Gprc5b, H2ac23, Hapln2, Hax1, Hdac1, Hebp2, Hepacam2, Hk2, Hmgn2-ps1, Homer2, Hspbp1, Icam2, Igfbpl1, Il1rap,
Inhca, Ints3, Kcnmb2, Kdg4, Kdm3a, Mpp1, Klf10, Klhl10, Knstrn, Lbh, Lrig1, Lrrtm1, Magt1, MARC2, Mboat2, Mcm5, Mfng, Mgll, Mnd1, Mrps17, Ms4a3, Myo1g, Nat8f2, Ndrg1, Ndrg2,
Ndufa10, Ndufb3, Ndufv3, Nedd8, Neurod1, Nrf1, Nfx1, Nkx2-5, Nme6, Nnat, Cnp, Npy5r, Nucks1, Nup43, Nxnl2, Oard1, Obsl1, Or8a1b, Ostc, P4ha2, Park7, Pdcd6ip, Pdk1, Pecr, Pfkl,
Pgap6, Pgk1, Pgls, Pimreg, Pkdcc, Plcb1, Plod2, Pof1b, Pomp, Ppih, Ppp1r2, Prdx1, Psma6, Psmb9, Psmc3ip, Pvt1, Rab7b, Rad23b, Rad51ap1, Rcbtb2, Reep5, Rexo4, Rian, Rmdn1, Rnf19a,
Rpia, Rras2, Sac3d1, Sccpdh, Sel1l3, Sema3e, Sertad1, Slc13a3, Slc16a3, Slc22a29, Slc2a1, Sms, Snf8, Snrnp25, Sox9, Spin4, Spmip10, Spsb1, Srp9, Sry, Stard5, Steap1, Stk24, Stmn1, Suclg1,
Syt8, Taf10, Tarbp2, Tbl2, Tbx3, Tcf19, Timm10b, Timm50, Tmem167, Tmsb10, Tomm40l, Tpbpb, Tpi1, Tpsg1, Trim12a, Trim29, Trim7, Tubb6, Ufsp2, Upb1, Uqcr10, Vldlr, Wwtr1, Xbp1, Yipf1,
Ywhae, Zc3h15, Zdhhc14, Zfand3, Zfp395, Zfp472

Down-regulated or lower (183):
2010010I01Rik, Aatf, Abcf1, Aim2, Akr1b1, Ammecr1l, Apbb1, Apoa4, Araf, Arhgef2, Arid4b, Arih2, Arl5a, Atf2, BC016247, Bclaf1, Bik, Blcap, Bpgm, C1s1, C78339, Cacnb3, Cacul1, Ccdc47, Cdc50b,
Cdv3, Cfap298, Chd4, Chodl, Clcf1, Clint1, Cltc, Cnbp, Cnppd1, Col22a1, Cops9, Coq5, Cramp1, Cs, Dctn2, Ddb1, Dgcr8, Dkk3, Dvl1, Dynll2, Elovl1, Elp1, Enah, Ergic1, Erlec1,
Fam91a1, Fastkd1, Fbxo3, Fmo3, Fxyd2, Rufy3, Fzd6, Gemin8, Gm12264, GM2485, Gm3579, Gnai3, Gtf3c1, Hamp2, Hbb-y, Hivep2, Hook2, Hspa4l, Ifit1, Ifit2, Ilf2, Impact, Ino80c, Ints9, Isg15,
Itgb4, Jag1, Kctd9, Kdm5a, Klhl7, Lama4, Ldb1, Lima1, Limch1, Tgs1, Lmna, Lrrn1, Ltn1, Mab21l1, Map3k7, Mapk6, Mtpn, Naf1, Nap1l1, Nectin2, Nek7, Nipa2, Nolc1, Nop14, Nt5dc3,
Oga, Ogfr, Ogt, Osbpl9, Oxr1, Pacsin1, Pacsin2, Pcbp4, Pcf11, Pde7a, Pdlim5, Plcb4, Plekha1, Plekhg5, Polr3a, Polrmt, Ppargc1b, Ppp2r5c, Ppp4r3b, Ptcd1, Ptdss2, Pttg1ip, Pxn, Rab43, Rnf2,
Sbno1, Scarb2, Scg3, Sec63, Secisbp2l, Sema6a, Sf3b2, Shprh, Slc30a2, Slc38a2, Slc39a13, Slc39a6, Slc6a6, Slc8b1, Slc9d1, Slco3a1, Smarca1, Smpd3, Snap25, Socs3, Spin1, Srrm1, St6gal1, Sumf1, Suz12,
Syt6, Tap2, Tapbp, Tbc1d22a, Tbrg4, Tcerg1, Tgoln1, Tgoln2, Timm29, Tmem209, Tmem33, Tor1a, Tpr, Trim25, Trim35, Tub, Ubap2l, Ube2i, Ubqln2, Usp13, Usp15, Utp4, Vcf1, Vipas39, Wdr6,
Wsb2, Xab2, Ythdc1, Zbtb14, Zeb1, Zfp148, Zfp260, Zmat3
